Organism: Homo sapiens
Source: Harmonizome dataset LINCS L1000 CMAP Signatures of Differentially Expressed Genes for Small Molecules
Set type: small molecule perturbation
Association: gene-small molecule associations by differential expression of gene following small molecule perturbation
Measurement: gene expression by L1000 assay

Increased expression (115):
- LMCD1 (LIM and cysteine rich domains 1)
- CSTA (cystatin A)
- ASS1 (argininosuccinate synthase 1)
- NFIL3 (nuclear factor, interleukin 3 regulated)
- TM4SF1 (transmembrane 4 L six family member 1)
- GCLM (glutamate-cysteine ligase modifier subunit)
- IGKV4-1 (immunoglobulin kappa variable 4-1)
- CD24 (CD24 molecule)
- ANP32E (acidic nuclear phosphoprotein 32 family member E)
- ASNS (asparagine synthetase (glutamine-hydrolyzing))
- CCNG2 (cyclin G2)
- GLRX (glutaredoxin)
- HERPUD1 (homocysteine inducible ER protein with ubiquitin like domain 1)
- SNX11 (sorting nexin 11)
- PCK2 (phosphoenolpyruvate carboxykinase 2, mitochondrial)
- UFM1 (ubiquitin fold modifier 1)
- WIPI1 (WD repeat domain, phosphoinositide interacting 1)
- 1060P11.3
- NEDD9 (neural precursor cell expressed, developmentally down-regulated 9)
- AKR1C2 (aldo-keto reductase family 1 member C2)
- SRGN (serglycin)
- SCNN1A (sodium channel epithelial 1 subunit alpha)
- BRCA1 (BRCA1 DNA repair associated)
- ISG20 (interferon stimulated exonuclease gene 20)
- LGALS8 (galectin 8)
- SEL1L3 (SEL1L family member 3)
- TAGLN (transgelin)
- CEBPG (CCAAT enhancer binding protein gamma)
- HMGCS1 (3-hydroxy-3-methylglutaryl-CoA synthase 1)
- WDR7 (WD repeat domain 7)
- PALLD (palladin, cytoskeletal associated protein)
- CXCL8 (C-X-C motif chemokine ligand 8)
- TGM4 (transglutaminase 4)
- CCN2 (cellular communication network factor 2)
- GPX2 (glutathione peroxidase 2)
- SNAI2 (snail family transcriptional repressor 2)
- MLF1 (myeloid leukemia factor 1)
- CYP1B1 (cytochrome P450 family 1 subfamily B member 1)
- CEMIP (cell migration inducing hyaluronidase 1)
- SFN (stratifin)
- CLDN3 (claudin 3)
- GARS1 (glycyl-tRNA synthetase 1)
- EGR2 (early growth response 2)
- ANXA1 (annexin A1)
- AKR1C3 (aldo-keto reductase family 1 member C3)
- TRIM29 (tripartite motif containing 29)
- HBEGF (heparin binding EGF like growth factor)
- SPINT2 (serine peptidase inhibitor, Kunitz type 2)
- ACTA2 (actin alpha 2, smooth muscle)
- SQSTM1 (sequestosome 1)
- S100A2 (S100 calcium binding protein A2)
- KRT17 (keratin 17)
- SULF1 (sulfatase 1)
- XBP1 (X-box binding protein 1)
- KRT19 (keratin 19)
- PIR (pirin)
- UPP1 (uridine phosphorylase 1)
- SERPINB5 (serpin family B member 5)
- NR4A3 (nuclear receptor subfamily 4 group A member 3)
- SERPINA1 (serpin family A member 1)
- RIOK3 (RIO kinase 3)
- MAP1LC3B (microtubule associated protein 1 light chain 3 beta)
- CD55 (CD55 molecule (Cromer blood group))
- GALNT1 (polypeptide N-acetylgalactosaminyltransferase 1)
- PAPSS2 (3'-phosphoadenosine 5'-phosphosulfate synthase 2)
- INSIG1 (insulin induced gene 1)
- COL1A1 (collagen type I alpha 1 chain)
- GADD45A (growth arrest and DNA damage inducible alpha)
- KDELR3 (KDEL endoplasmic reticulum protein retention receptor 3)
- SCD (stearoyl-CoA desaturase)
- UGDH (UDP-glucose 6-dehydrogenase)
- SHMT2 (serine hydroxymethyltransferase 2)
- ADGRG2 (adhesion G protein-coupled receptor G2)
- CHIC2 (cysteine rich hydrophobic domain 2)
- PPIB (peptidylprolyl isomerase B)
- PHGDH (phosphoglycerate dehydrogenase)
- MICAL2 (microtubule associated monooxygenase, calponin and LIM domain containing 2)
- NTRK2 (neurotrophic receptor tyrosine kinase 2)
- VEGFA (vascular endothelial growth factor A)
- CHAC1 (ChaC glutathione specific gamma-glutamylcyclotransferase 1)
- DHRS2 (dehydrogenase/reductase 2)
- RCAN1 (regulator of calcineurin 1)
- SERPINE1 (serpin family E member 1)
- RHOQ (ras homolog family member Q)
- S100P (S100 calcium binding protein P)
- ZNF165 (zinc finger protein 165)
- TSC22D3 (TSC22 domain family member 3)
- SLC7A11 (solute carrier family 7 member 11)
- C6orf62 (chromosome 6 open reading frame 62)
- DDIT3 (DNA damage inducible transcript 3)
- CLIC4 (CLIC family member 4)
- ARHGEF2 (Rho/Rac guanine nucleotide exchange factor 2)
- ST6GALNAC2 (ST6 N-acetylgalactosaminide alpha-2,6-sialyltransferase 2)
- CSRP1 (cysteine and glycine rich protein 1)
- TXNRD1 (thioredoxin reductase 1)
- DNAJB9 (DnaJ heat shock protein family (Hsp40) member B9)
- CDH1 (cadherin 1)
- RPS11 (ribosomal protein S11)
- CCL18 (C-C motif chemokine ligand 18)
- TCIM (transcriptional and immune response regulator)
- KIF14 (kinesin family member 14)
- ATP2B1 (ATPase plasma membrane Ca2+ transporting 1)
- INHBA (inhibin subunit beta A)
- DDIT4 (DNA damage inducible transcript 4)
- MSMO1 (methylsterol monooxygenase 1)
- LAMC2 (laminin subunit gamma 2)
- KRT7 (keratin 7)
- ABHD4 (abhydrolase domain containing 4, N-acyl phospholipase B)
- ATF4 (activating transcription factor 4)
- HMOX1 (heme oxygenase 1)
- AKR1C1 (aldo-keto reductase family 1 member C1)
- TESC (tescalcin)
- FKBP11 (FKBP prolyl isomerase 11)
- WARS1 (tryptophanyl-tRNA synthetase 1)
- CTH (cystathionine gamma-lyase)

Decreased expression (46):
ADCY9, BAD, BEX1, CA12, CA2, CAMK2N1, CCND1, CD74, CDC25A, CHERP, CITED2, CKB, COL4A5, CXCL10, DEFB1, FAT1, FGFR3, FLRT2, GAL, GPNMB, GUCY1A1, HMGA2, IGL, ITGB5, JCHAIN,
LRIG1, NRIP1, NVL, REEP1, RERE, SELENOP, SERPINB2, SFRP1, SLC22A5, SOX4, SPINK2, ST6GAL1, TCF7L2, TFAP2C, TFPI2, TLE4, TNFSF10, TOX3, TRIB1, XIST, ZBTB18

Gene set: BRD-K08417745_SID 26681509_HCT116_6.0_h_88.8_um
